Organism: Homo sapiens
Source: Enrichr library LINCS L1000 Chem Pert
Set type: genes differentially expressed after treatment with a drug or compound
Resource: https://clue.io/

Up-regulated or higher (148):
DCN CEACAM6 TFDP2 ANXA1 TSPAN13 MMP19 CD52 LUM ARPC1B GAA XIST SLIT2 SATB1 RCAN1 NEBL NLRP2 CAV1 PGGHG ENPP4 UGDH MAP4K4 ANK3 SCPEP1 COL11A1 CDC42BPA
SH3BGR FZD7 NDN THY1 ALOX5 RGCC SH3BGRL ETV1 PRKAR2B CEP15 TTC3 COL10A1 SULF1 ADD3 OS9 OLFM4 KRT4 ALDH1A3 CD47 MBP SLC5A6 SCARB2 TSPAN3 TKTL1 G0S2
GPM6A ZNF532 LTBP1 CLEC2B SERPINA1 RAB25 IL6ST UBE2H SCAMP1 FECH SPINT2 SORD TUSC3 SKP1 TOMM34 SCNN1A TSPAN31 COL6A3 IL7R BEX3 CXCL13 EPHX1 GM2A WIF1 DACH1
CCN2 COL3A1 COL5A2 SRPX RRAGD APOE PRKCB KCNMA1 PRAME SPP1 SHANK2 TREM1 PROS1 ATP6V0B PLVAP RABGAP1L ITGBL1 SLC39A8 HMGN5 GUK1 EMP1 P4HA1 CEP70 RAC2 IFITM1
LEF1 PFKM COL6A1 KCNJ2 TMEM14B CFH TMEM47 TYROBP CDH1 GALNT12 CHI3L1 CILP STC1 ASPN COL1A2 CTSL ALDH5A1 COL6A2 SUSD4 CD163 CTSO STEAP1 ATP2B1 POSTN TSPAN7
CES1 PTP4A2 F3 SLC35E3 CTSB ASAH1 EPCAM CSTA GSTP1 CDH11 TIMP3 PDGFRA TP53TG1 SEMA3C COL8A2 FMO2 PPIC GPM6B GSTA4 PDIA3 TMEM45A MARCO NDUFB2

Down-regulated or lower (82):
ADNP ALDH1A1 ATMIN ATP1B1 AURKA BTBD3 CA2 CCNA2 CD200 CD24 CDC25A CDC25B CDKN1B CDKN2C CEBPA CHORDC1 CX3CR1 CXCL14 DCPH1 DDIT4 DNAJB1 EAPP ELP1 ERBB2 FASTKD5
FOXJ3 HSPA8 HSPH1 ID2 IER3 IGKC IL32 JMJD6 KLK5 KRT18 KRT7 LOC100505650 MAFF MELK MRPL12 MYC NET1 NFIL3 NFKBIA NOL11 NOL8 NOP56 NR3C1 NUP62 PARP2
PCNA POLE2 POU2AF1 PROM1 PUF60 PUM1 RACGAP1 RPL36AL RRAS2 RRS1 SCAND1 SESN1 SETD5 SGK1 SLC16A3 SLC38A2 SMAD1 SOCS1 SOX4 SOX9 SPTBN1 TBC1D4 TBP TCN1 TIMM9
TLE1 TMEM97 TOP2A TXLNA WEE1 WIPF2 XBP1

Gene list: LJP005 HEPG2 24H-mitoxantrone-10
